# SEMA4G

Organism: Homo sapiens
Source: CM4AI KOLF21J CRISPRi Gene Perturbation Atlas, Harmonizome

Up-regulated genes (204):
LILRB3, OPALIN, PCDHGB5, SOSTDC1, EPCIP, SPMIP10, PCP4L1, WEE2, CALD1, NLRP6, ALDOB, PLAA, DBX2, ARRDC1, ZCCHC18, NWD1, DLG2, EDN3, SMN1, REM2, PI16, OR10A2, VWA5B2, GAD2, VCX3B,
U2AF2, MOBP, FAM107A, WHAMM, CCDC184, TNFRSF13B, ACE2, MORF4L1, ASPA, TAS1R2, LGALS2, UNC93A, EXOC3L1, MSLN, ITPRID1, RFPL3, CFAP126, TAFA3, ZNF726, FAM133A, TBC1D4, PKDREJ, MTLN, GABRA6, TTR,
STMN4, FAM24A, SLC22A25, IQANK1, CD36, HDAC1, FGF21, ATAD3C, RAC1, SYNGR4, SLC39A12, SAXO5, NKX2-6, CELF6, CPA2, S100G, NYAP2, C1orf53, RAP1GDS1, MYOM3, CDH19, GSC, MEGF6, CLDN2, TWIST1,
DSG3, CNTN4, IL6, B3GALT2, NAA11, SLC17A8, H2BC3, OR56B1, TLR6, PITX3, PTPN22, TMEM154, HES3, MUC1, LIX1, RASGRF1, EIF2D, MICU3, KCNK9, TMCO6, VKORC1, MORC1, SPATA46, ABCA10, SCO1,
IQCF5, ITGB7, BHLHE40, MORN5, RASA4, C6orf118, TBCC, F2R, SPI1, DNTT, CLDN16, FLRT3, FRMD1, SAA4, SPDYC, C1QL2, C20orf204, FGL2, HSP90AB1, ANGPTL5, PCDHGB4, EOMES, CTXND1, AMN1, AP5S1,
SIGLEC9, BDKRB2, FOXI2, MIA, GJB3, C3orf80, GDF6, H2AC1, CYP4F8, ASB4, SCGB3A1, INSYN1, TMPRSS12, CNGB1, GAL3ST2, ACOX2, LTB4R2, RFPL1, MAP3K19, PPEF2, MB, DIRAS3, TLE7, TNFSF14, PLAUR,
ZNF578, GABRA1, DAO, MSX2, KDM4B, HSPB2, EPS15L1, LRRC14B, OR13G1, ASGR2, CRB1, MMP12, DCLK3, APOA1, PF4V1, CD8A, SERINC4, SNX31, PNMA6F, NACA2, NANOS3, MAEL, C7orf57, SLC6A4, LY6G6D,
TAS1R1, WFDC8, MYLK2, S100A1, OR56A4, ZNF609, CAPN3, TPPP3, CFP, TP63, PCDHA2, TGM6, LST1, CIMIP2B, DPF3, RAD54L2, ADAD2, KBTBD3, TNFAIP6, BHLHA15, CAPN8, C10orf53, HSPA9, LRRC63, CPLX3,
GTSF1, ABTB3, TEX12, MED20
